Set: Omeprazole_SNU-423
Species: Homo sapiens
Database: Harmonizome dataset Tahoe Therapeutics Tahoe 100M Perturbation Atlas
Description: Omeprazole perturbation in SNU-423 cell line (Tahoe Therapeutics)
Set type: drug perturbation
Association: gene-drug perturbation associations by differential expression of gene following drug perturbation
Measurement: gene expression by RNA-seq

Increased expression (100):
- SOD2 (superoxide dismutase 2)
- FN1 (fibronectin 1)
- FRMD4A (FERM domain containing 4A)
- MYH9 (myosin heavy chain 9)
- PDE10A (phosphodiesterase 10A)
- CADM1 (cell adhesion molecule 1)
- COL6A3 (collagen type VI alpha 3 chain)
- VCAN (versican)
- DST (dystonin)
- FNDC3B (fibronectin type III domain containing 3B)
- ABCA1 (ATP binding cassette subfamily A member 1)
- HSP90AB1 (heat shock protein 90 alpha family class B member 1)
- PGK1 (phosphoglycerate kinase 1)
- SFTPA2 (surfactant protein A2)
- SPTBN1 (spectrin beta, non-erythrocytic 1)
- MYOF (myoferlin)
- PLOD2 (procollagen-lysine,2-oxoglutarate 5-dioxygenase 2)
- ELL2 (elongation factor for RNA polymerase II 2)
- IFIT3 (interferon induced protein with tetratricopeptide repeats 3)
- TRIO (trio Rho guanine nucleotide exchange factor)
- IGFBP3 (insulin like growth factor binding protein 3)
- ADM (adrenomedullin)
- CANX (calnexin)
- GRIN2A (glutamate ionotropic receptor NMDA type subunit 2A)
- STAT1 (signal transducer and activator of transcription 1)
- P4HA1 (prolyl 4-hydroxylase subunit alpha 1)
- ZMYND8 (zinc finger MYND-type containing 8)
- AKAP12 (A-kinase anchoring protein 12)
- ITGB1 (integrin subunit beta 1)
- ZNF292 (zinc finger protein 292)
- HSP90B1 (heat shock protein 90 beta family member 1)
- NAMPT (nicotinamide phosphoribosyltransferase)
- EDIL3 (EGF like and discoidin domains 3)
- P4HA2 (prolyl 4-hydroxylase subunit alpha 2)
- IFIT2 (interferon induced protein with tetratricopeptide repeats 2)
- TNS3 (tensin 3)
- LDHA (lactate dehydrogenase A)
- PARP14 (poly(ADP-ribose) polymerase family member 14)
- CLIC4 (CLIC family member 4)
- HLA-E (major histocompatibility complex, class I, E)
- VIM (vimentin)
- PLIN2 (perilipin 2)
- VCL (vinculin)
- EIF2AK2 (eukaryotic translation initiation factor 2 alpha kinase 2)
- IGFN1 (immunoglobulin like and fibronectin type III domain containing 1)
- SQSTM1 (sequestosome 1)
- UGCG (UDP-glucose ceramide glucosyltransferase)
- KDM3A (lysine demethylase 3A)
- APLP2 (amyloid beta precursor like protein 2)
- RIGI (RNA sensor RIG-I)
- PHF21A (PHD finger protein 21A)
- MXI1 (MAX interactor 1, dimerization protein)
- AHNAK (AHNAK nucleoprotein)
- AKT3 (AKT serine/threonine kinase 3)
- SPAG9 (sperm associated antigen 9)
- IMMP2L (inner mitochondrial membrane peptidase subunit 2)
- STAG2 (STAG2 cohesin complex component)
- ATP13A3 (ATPase 13A3)
- RNF213 (ring finger protein 213)
- YWHAZ (tyrosine 3-monooxygenase/tryptophan 5-monooxygenase activation protein zeta)
- EEF1A1 (eukaryotic translation elongation factor 1 alpha 1)
- OPTN (optineurin)
- QKI (QKI, KH domain containing RNA binding)
- RAI14 (retinoic acid induced 14)
- SCD (stearoyl-CoA desaturase)
- LAMP2 (lysosome associated membrane protein 2)
- AFF4 (ALF transcription elongation factor 4)
- OGA (O-GlcNAcase)
- RTN4 (reticulon 4)
- ARRDC3 (arrestin domain containing 3)
- ENO1 (enolase 1)
- RND3 (Rho family GTPase 3)
- WDFY1 (WD repeat and FYVE domain containing 1)
- TANC2 (tetratricopeptide repeat, ankyrin repeat and coiled-coil containing 2)
- RBM39 (RNA binding motif protein 39)
- KIF13A (kinesin family member 13A)
- MSN (moesin)
- JMJD1C (jumonji domain containing 1C)
- DIAPH2 (diaphanous related formin 2)
- LRRC7 (leucine rich repeat containing 7)
- TNIP1 (TNFAIP3 interacting protein 1)
- KCNMA1 (potassium calcium-activated channel subfamily M alpha 1)
- APP (amyloid beta precursor protein)
- ICAM1 (intercellular adhesion molecule 1)
- C3 (complement C3)
- RBPJ (recombination signal binding protein for immunoglobulin kappa J region)
- JUN (Jun proto-oncogene, AP-1 transcription factor subunit)
- ANXA2 (annexin A2)
- EXT1 (exostosin glycosyltransferase 1)
- ARF4 (ARF GTPase 4)
- RB1CC1 (RB1 inducible coiled-coil 1)
- VEGFA (vascular endothelial growth factor A)
- MMP12 (matrix metallopeptidase 12)
- MX1 (MX dynamin like GTPase 1)
- UBE2E2 (ubiquitin conjugating enzyme E2 E2)
- USP9X (ubiquitin specific peptidase 9 X-linked)
- NDRG1 (N-myc downstream regulated 1)
- HUWE1 (HECT, UBA and WWE domain containing E3 ubiquitin protein ligase 1)
- ERO1A (endoplasmic reticulum oxidoreductase 1 alpha)
- CTSB (cathepsin B)

Decreased expression (100):
MT2A TMSB10 RPS6 RPS12 FTL RPS3 RPL23 RPS8 RPLP2 RPLP1 RPL12 RPL37A RPL26 RPS19 RPL9 TPT1 RPL35A RPL36 HSP90AA1 RPS24 RPL19 RPS4X RPL5 RPL7A RPS25
RPL35 RPL11 HLA-B RPS14 RPL28 RPL36A RPS10 RPS16 RPL31 RPS17 GAPDH RPS27A RPL7 RPL17-C18orf32 RPL27 RPL32 ACTG1 RPS29 RACK1 RPS13 RPL37 HMGA2 RPL18 RPS23 RPL27A
RPS5 RPS21 RPL34 RPL30 RPS20 RPS27 SLC25A5 ATP5F1E RPS2 RPL10A DCBLD2 UQCRB RPLP0 INTS6 NUCKS1 RPS15 UBA52 PSMA7 PNISR PFN1 RPL21 RPL13A COX4I1 UBB PTMA
RPL15 RPL38 RPL8 S100A9 EIF2S2 IL1RAPL1 RPL39 IFITM3 RPS11 POTEF EEF1D HMGB1 ASTN2 ITGA2 RPL23A HMGA1 CALM1 SLC25A3 HNRNPH1 LUC7L3 FAU EIF5B NME2 GPX4 MT1X
